Gene set: Osimertinib (mesylate)_Panc 03.27
Species: Homo sapiens
Database: Harmonizome dataset Tahoe Therapeutics Tahoe 100M Perturbation Atlas
Description: Osimertinib (mesylate) perturbation in Panc 03.27 cell line (Tahoe Therapeutics)
Set type: drug perturbation
Association: gene-drug perturbation associations by differential expression of gene following drug perturbation
Measurement: gene expression by RNA-seq

Increased expression (100):
PTMA, HSP90AB1, FTH1, LAMB3, KRT17, DDIT4, CCNL1, HSP90B1, NPM1, B2M, MT2A, PPP1R15A, CALR, PCBP2, HSP90AA1, LOC102724023, HSPA5, IGFBP3, MYH9, VEGFA, CANX, NAMPT, DNAJC5, HMGB2, ARGLU1,
SET, TMSB4X, HNRNPA1, PRRC2C, RPS2, HNRNPDL, SRRM2, TPI1, KTN1, MYO6, BRD2, RPS3, CALM2, KIF5B, EIF3A, DSPP, RBM25, MYL6, HSPD1, ERRFI1, PNN, FXR1, TRA2A, EEF2, BHLHE40,
RNASE1, CSDE1, RPL23, RPS7, NAP1L1, YBX1, RPS18, LUC7L3, TPM3, TRIP10, TFG, RPL12, HDGF, KDM3A, HNRNPUL2, RB1CC1, YBX3, AHR, UBA6, NFKBIA, SERBP1, TRA2B, PCDH1, GOLGA4, IFIT2,
RPS12, AP2B1, HNRNPH1, RPL37A, SPTBN1, GPX4, PDIA6, SRRM1, PNISR, PRPF40A, WDR43, ADM, RIOK3, GNAI3, SF3B1, DUSP5, FHIP1A, RACK1, TNFAIP2, NUCKS1, IFRD1, SUPT5H, IRS2, OSBPL8, SNW1

Decreased expression (100):
GAPDH TPT1 F3 ACTG1 ITGA2 KRT19 RUNX1 MUC4 NRIP1 EPS8 HMGA1 DLG1 PABPC1 TM4SF1 NDRG1 TMEM123 DSG2 AHNAK JMJD1C RPS23 HLA-B ACTN4 EGFR ZSWIM6 WWC1
PARP14 SMURF2 MAML2 LPP ERBIN NF1 CD2AP RPS15 LOC112694756 B4GALT5 FNDC3B FUT8 LDHA LY6E CASK OSMR RPS24 NPEPPS HERC4 TAOK1 GPRC5A ANXA2 PHLDB2 PPDPF RPS5
SIPA1L1 SQSTM1 NPC1 RPS11 RPL34 SENP6 FAM3C PLSCR1 DCBLD2 ZBTB20 ANKRD10 RAB7A BACE2 LMO7 RPS21 RPL8 RPL36A N4BP2L2 KRT8 UBC AGAP1 OSBPL3 PCLO SCD HLA-A
FNIP1 FBXO34 GULP1 HLA-C ABTB2 SLC38A2 ARHGEF3 CD44 ARHGEF28 ERO1A BPTF ATP5F1B RALY NEDD4L ADAM9 BCL2L1 NAV2 SPATS2L ARHGAP5 INPP4B UBE2H TNFRSF21 RNF213 RAD51B NCOA7
